Organism: Homo sapiens
Source: Enrichr library LINCS L1000 Chem Pert
Set type: genes differentially expressed after treatment with a drug or compound
Resource: https://clue.io/

Up-regulated or higher (53):
ABHD4, ADGRG1, BBOX1, BCL6, BEX1, C6orf62, CCNG2, CDKN2C, CEBPA, CFB, CFDP1, CSRP2, CXCL12, CYP4B1, FADS1, FADS2, GALC, GSTA1, GSTA4, HECA, HLA-B, HMGCS1, HMOX1, ID2, ITGA7,
LGALS1, MAF, MINDY1, MSMB, MSMO1, MXI1, NIBAN1, NIPSNAP1, NR3C1, NREP, NXT2, PDZK1, PDZK1IP1, PHGDH, PLAGL1, PSPH, PTGS1, PTN, QKI, RAB9A, RBKS, SCD, SHC1, SOX9, TMT1A,
TSPYL4, TUBA1A, VAT1

Down-regulated or lower (58):
- GRWD1 (glutamate rich WD repeat containing 1)
- MAL (mal, T cell differentiation protein (MAL blood group))
- DUSP6 (dual specificity phosphatase 6)
- IER3 (immediate early response 3)
- GPRC5A (G protein-coupled receptor class C group 5 member A)
- TFPI (tissue factor pathway inhibitor)
- JMJD6 (jumonji domain containing 6, arginine demethylase and lysine hydroxylase)
- SERPINE1 (serpin family E member 1)
- TSPAN5 (tetraspanin 5)
- ITGB5 (integrin subunit beta 5)
- CEMIP2 (cell migration inducing hyaluronidase 2)
- FOSL1 (FOS like 1, AP-1 transcription factor subunit)
- SDC2 (syndecan 2)
- LPAR1 (lysophosphatidic acid receptor 1)
- EREG (epiregulin)
- KRT19 (keratin 19)
- APOD (apolipoprotein D)
- SLC16A3 (solute carrier family 16 member 3)
- DOCK4 (dedicator of cytokinesis 4)
- CA12 (carbonic anhydrase 12)
- S100P (S100 calcium binding protein P)
- HK1 (hexokinase 1)
- IGFBP5 (insulin like growth factor binding protein 5)
- MICAL2 (microtubule associated monooxygenase, calponin and LIM domain containing 2)
- CEACAM1 (CEA cell adhesion molecule 1)
- CALD1 (caldesmon 1)
- HES1 (hes family bHLH transcription factor 1)
- CCNA2 (cyclin A2)
- CXCL13 (C-X-C motif chemokine ligand 13)
- ANXA3 (annexin A3)
- CEMIP (cell migration inducing hyaluronidase 1)
- CDA (cytidine deaminase)
- CD9 (CD9 molecule)
- HAPLN1 (hyaluronan and proteoglycan link protein 1)
- PLOD2 (procollagen-lysine,2-oxoglutarate 5-dioxygenase 2)
- MMP9 (matrix metallopeptidase 9)
- KRT18 (keratin 18)
- THBS1 (thrombospondin 1)
- COL11A1 (collagen type XI alpha 1 chain)
- RPIA (ribose 5-phosphate isomerase A)
- PNP (purine nucleoside phosphorylase)
- CXCL9 (C-X-C motif chemokine ligand 9)
- ITPR1 (inositol 1,4,5-trisphosphate receptor type 1)
- RBPMS (RNA binding protein, mRNA processing factor)
- PSD3 (pleckstrin and Sec7 domain containing 3)
- TGFBR2 (transforming growth factor beta receptor 2)
- PHLDA2 (pleckstrin homology like domain family A member 2)
- ICAM1 (intercellular adhesion molecule 1)
- IGHM (immunoglobulin heavy constant mu)
- SLC39A8 (solute carrier family 39 member 8)
- SOX4 (SRY-box transcription factor 4)
- ENC1 (ectodermal-neural cortex 1)
- IGKV1-5 (immunoglobulin kappa variable 1-5)
- MYC (MYC proto-oncogene, bHLH transcription factor)
- TSPAN4 (tetraspanin 4)
- SCEL (sciellin)
- CADM1 (cell adhesion molecule 1)
- MET (MET proto-oncogene, receptor tyrosine kinase)

Gene set: LJP007 HEPG2 24H-AZ-628-10
